Silenced gene: NOL4L
Species: Homo sapiens
Database: CM4AI KOLF21J CRISPRi Gene Perturbation Atlas, Harmonizome

Up-regulated genes (229):
LEKR1, DLX3, SPACDR, CTRC, TMEM50B, TRPC7, BCAT1, CIMIP2C, TEKT1, DNAH14, THEM5, MEIOSIN, PLEKHG7, TUBA3D, TMEM121, VWC2L, SAMD11, TNFSF10, BAK1, PIK3R6, RBM24, GOLGA8R, VAPB, F7, SLC35G1,
TOPBP1, AWAT2, TMX2, GBP4, ZPLD1, TECTB, CALR3, APCDD1, HPX, MTTP, ACP7, ANKRD63, CIAO3, AQP8, MYO5A, ACER1, ANKS4B, NUTM1, WNK4, RPP21, S100A2, OR9H1, GJA5, ZNF648, MUC5B,
DKK2, LY6G6D, MMP20, CCSER2, FMO1, IL18R1, RAVER2, SEZ6L, ATPAF2, HK3, MT3, CHST12, LEF1, DCLK1, LDHC, TEK, NBPF10, SCNN1B, FCMR, ZUP1, KCNJ5, LRRC46, SLC38A3, PIRT, GABBR2,
TOLLIP, NIM1K, TGM1, PXT1, P2RX2, CLDN16, LRRC72, TAS2R31, IL33, ADAM2, PARK7, ZNF556, GLOD5, POU5F2, ATP1B2, SOCS5, TMEM52B, SPINT4, FUT3, KCNF1, SLC25A52, HBA2, STYXL2, TRPV2, CHAC2,
OPTC, SMPX, ANGPTL5, GALNT9, BFSP1, CDC20B, PNMA5, SPATA9, HNF1B, PLA2G5, CCR9, F13A1, CIMIP2A, SLC17A7, ANKRD7, LILRA6, EFNA3, IGFL3, GPR35, KRABD1, PMCH, AKAP11, C9, RFX6, APOBEC1,
MYO1G, CIMAP1D, LY6G5C, PCDHB9, EPHA5, PKD1, C6orf58, CARD9, PCDHGB2, LHX8, SLC16A8, ZNF703, AGMO, TPSB2, CCDC13, LRRC42, EPN1, SEC23IP, ANGPTL6, CXCR6, GPR12, MORN4, RHEX, CHD4, TBC1D28,
HJV, GLUD2, IRX1, FXYD4, SPIN2B, MESP1, LY6L, PGAP1, RAD21L1, CTXND1, ARHGDIG, GATA3, C1orf146, LRRN4CL, HTR3C, OIT3, OSMR, HLF, SIGLEC9, TNFRSF18, PI15, GDF6, CACNG3, KCNH3, GIPC3,
DLGAP5, NHLRC1, KLHL35, NDUFV3, SERPINB8, CHTOP, CXCR4, BGN, SLC28A2, SPEF1, WDR35, ART1, ARHGAP40, LGALS14, PLEK2, OVCH1, VCX3B, HYCC2, C11orf87, RNF112, PECAM1, SNAP29, ABAT, TMEM176B, DHDDS,
DRD3, KIAA1217, PDYN, CX3CL1, RAB38, LIFR, AOX1, KIF5A, SIGLEC7, GGACT, CEP192, TNFSF13, ZNF396, MEAK7, ASB10, PPP1R3G, ZGLP1, APOC1, CMPK2, IL5RA, OR10A2, SFRP5, AMOTL1, POFUT1, BMP1,
SLC4A9, PBOV1, ANKRD55, COL6A6
